# FADD

Organism: Homo sapiens
Source: Harmonizome dataset LINCS L1000 CMAP CRISPR Knockout Consensus Signatures
Set type: gene perturbation
Association: gene-gene associations by differential expression of gene A following perturbation of gene B
Measurement: gene expression by L1000 assay

Fas (TNFRSF6)-associated via death domain. The protein encoded by this gene is an adaptor molecule that interacts with various cell surface receptors and mediates cell apoptotic signals. Through its C-terminal death domain, this protein can be recruited by TNFRSF6/Fas-receptor, tumor necrosis factor receptor, TNFRSF25, and TNFSF10/TRAIL-receptor, and thus it participates in the death signaling initiated by these receptors. Interaction of this protein with the receptors unmasks the N-terminal effector domain of this protein, which allows it to recruit caspase-8, and thereby activate the cysteine protease cascade. Knockout studies in mice also suggest the importance of this protein in early T cell development. [provided by RefSeq, Jul 2008] (NCBI Entrez Gene Database, 8772)

Increased expression (247):
MT1X IFI6 IFI27 KRT7 MT1E MT1G MT1H RELB KRT14 MT1F H2AC6 AKR1B10 MT1HL1 CA2 ISG15 HSPB1 S100A7 HTRA1 H2BC5 IFIT3 S100P EIF5A IFI44L ALOX5 OAS1
DNAJA3 AQP1 PARP12 CDKN1A IFIT1 SLC30A1 SAT1 REEP5 SLC18A1 BAX TNS3 PI3 HERC6 TUBB2A CXCL13 MT2A THBS2 LBH AMIGO2 MXI1 ZBED2 LUM KRT23 MX1 KRT17
CASP2 TNFSF10 SDC1 JCHAIN AKR1C3 EREG ANXA1 EIF2S3 RPS27L POU2AF1 RND3 LMO3 TMEM59 KCNJ16 FTH1 DMTF1 CDH1 H2BC12 RBM47 MPO FXYD3 TNFAIP2 TSPAN7 CTSB TRIM22
SLC26A3 COL11A1 MYBPC1 JAG1 MT1M LGALS3BP FKBP11 SDC4 SPRR1B MAGEA3 INHBB MKNK2 SLC6A14 JUNB MARCKS SPTBN1 PLAUR ITGAV CX3CL1 IFIT5 PLAU SP110 CTSK RSAD2 HNRNPL
BAMBI KRT20 KRT6A SLC2A1 HOMER1 ASS1 DIO2 CREG1 GPX2 GPRC5A RAB13 KRT16 LITAF KRT5 CEBPB ACP5 CA12 MAFB HSPH1 IFIT2 C1S OASL GJA1 TCN1 ABCC3
OPN3 DNAJB9 LRRC17 TAP1 GOLGA8A CYP24A1 CSGALNACT1 UBE2L6 MYO1C CXCL10 BGN BHLHE41 BCL2A1 DUSP6 IFI35 CYP27B1 PIP5K1B INAVA SQOR GPI GPR137B TNFRSF10B RIN2 CSRP3 PRAME
PON2 CCNG2 CYBB CCL20 SIGLEC15 ETHE1 AREG CYTL1 ACTA2 MAPK13 KLK10 TPBG CNOT4 COX5B MYOF ABAT LOXL2 CLDN7 NPIPB3 CXCL8 LXN IRF1 ID3 OAS2 SLC39A14
PHF11 SERPINB5 TMEM140 KCNJ15 RNASET2 TPD52 CREB3L2 ISCU TAX1BP3 MS4A12 IGFBP5 NDUFB2 JUP GDPD3 ARL4A SSR3 MALL OAS3 PEBP1 ASAH1 RABAC1 CRISPLD2 IFIH1 EXT1 PGAP3
SLPI CSTB DYNLT3 NUTF2 EZR SOX9 CKS2 S100A6 MAP1LC3B CLIC5 PSMB9 PLEKHM1 HSPA1A ID2 CRABP1 ISG20 MFSD1 ALCAM MZB1 MBOAT2 BCL3 SPP1 FNDC3B MX2 APOL1
ZNF395 FRZB PSAP HMGCS2 SCNN1A CA4 KMO SCEL SAMD9 IFI44 TMEM100 IRF7 IKBKE TAPBP POSTN VAMP1 KLHL24 STX8 NT5C2 MARF1 SQSTM1 GNPTAB

Decreased expression (250):
MAP7 GAPDH ALDH1A2 SSBP2 DACH1 MEIS2 CPVL REEP1 APOA2 PRKAR2B POLR2D APOB ADO SMARCA1 GPC3 APOA1 ESR1 SCG5 MPZL2 CXADR CEP57 APOD HOXB2 SPRY1 PECR
CPB1 REG3A RETREG1 ETS2 LGR5 BCL2 AHSG CACNA2D2 ASRGL1 APOC3 EXPH5 LAMP2 DEGS1 REG1A ARID4A SDC2 MYBL2 TMSB15A TFF1 ENPP2 POLE2 NRGN ZW10 GLUL LCP1
HLA-DQA1 SRSF1 HAUS4 PGC INSM1 RPS4Y1 SCGB2A1 GATA3 PDZK1 ITGA2B FOXM1 PHACTR2 CD99 C4BPB FNBP1 SERPINF1 THYN1 PSIP1 HIP1 RPIA NPM3 ADH1B SOCS2 PRKCB AGT
PITX1 SORBS2 AMDHD2 CD2 HSD11B1 PPP2R1B CFI PLLP ARCN1 POLR2L SNCA IMPA2 DUSP1 BEX3 CD44 WFDC2 NELL2 ARG2 MEIS1 TGFBR3 CGA ELOVL5 OSR2 CNPY3 IL6ST
KCND3 FAM107A GNAI1 ERBB4 SYBU SIGIRR ALDH3A2 PER3 INSIG1 ANP32E NCAPD3 MANSC1 NREP ABHD6 PAGE4 VANGL1 TTR ALB CD302 FST DUSP2 NNAT CDCA3 MECOM FKBP5
CELP FSD1 TCEAL9 C11orf71 PDGFRA GSTA4 CLNS1A KCNE4 PEG3 MMP1 PIR INPP5A IFITM3 HP IRX5 SOX17 DBP GALNT6 DCK CD1D IFRD2 NAGA RESF1 RDX HS2ST1
ASGR2 ZDHHC11 CD320 TMEM126B IGFBP2 IGFBP6 RNF130 CCKBR ALDH1A3 ITM2A SPRED2 RGCC ADIPOQ DEK NUP160 RAD51AP1 LAPTM5 UBE4A ITGB2 ITGB7 CSK PKP2 SCARB1 RASGRP1 HADHA
HPN TSPAN4 DNM1L AKAP7 TULP3 COBLL1 GTPBP8 AGR2 PRKACB SLIT2 CLEC2B STC1 ADAM28 CSNK1E SPRY2 PCP4 IPO5 ROCK2 LIG1 HS3ST1 TLN1 MAP3K5 PPP1CB NOVA1 MELK
TRAF5 STAU2 VTN SNRPA POLA2 ROCK1 CAMK1 OLFM1 FEN1 KDM5D NDUFAF3 BZW1 GASK1B ISOC1 H2AX MTMR2 MDFIC PRKAR1A HRAS ACSS3 ARHGAP45 HNRNPA3 CCDC86 PLCXD1 GATA6
ITGA4 MCF2L PDZRN3 PDLIM3 LDOC1 MTRR TRIP13 RHOBTB3 LOX PAFAH1B3 LRP2 LIMCH1 NID1 EMP1 HYOU1 DHRS3 CMTM6 CHST1 DAB2 COL18A1 ZNF22 DLAT KLHDC3 C4BPA DPYD

Link: https://ncbi.nlm.nih.gov/gene/8772
